Organism: Homo sapiens
Source: Harmonizome dataset LINCS L1000 CMAP CRISPR Knockout Consensus Signatures
Set type: gene perturbation
Association: gene-gene associations by differential expression of gene A following perturbation of gene B
Measurement: gene expression by L1000 assay

Increased expression (248):
ALCAM, SCGB1D2, SCGB2A2, IFI27, SCGB2A1, KRT14, RCAN1, SERPINB2, KRT23, ST6GALNAC2, SLC39A8, CASP2, RGS4, PRR7, OXTR, IFI6, KCTD12, KRT5, CSTA, CCDC85B, IKZF1, GCA, GATA6, S100A8, IL7R,
ADM, PODXL, EMX2, KCNJ2, IFI44L, BBOX1, H2BC5, IGFBP2, CD9, CYBB, EDN1, CDH2, CA12, BAMBI, NAT1, THBS1, GLIPR1, PENK, S100A9, CD69, FXYD3, DACH1, SRGN, NDRG1, NKG7,
CLIC5, IFIH1, IFIT3, TSPAN8, ITPRID2, KLK5, APOBEC3G, MNAT1, ENPP2, KLK6, STC2, LPAR1, ALOX5AP, RRAGD, PKP2, KRT15, AUTS2, ZEB2, CCN2, KRT6A, MYB, TFF3, ARPP21, SOX9, CST7,
CHST15, CCL20, PLA1A, LGALS1, BST2, TLR4, LAMP5, AMIGO2, RNASE1, TAGLN, HNRNPL, RHOC, PTGER4, SRC, CXCL2, RND3, MCTP1, NEDD9, IFIT1, PPDPF, GOLT1B, CXCL11, PRKCQ, HSPA2, IFIT5,
NPC2, PADI2, LMO2, MEF2A, GALNT6, IFI30, LAMC2, NRGN, UBR7, ATP5MJ, FEZ2, INHBA, H2AC6, KRT17, PITX3, COCH, RGS2, PALMD, PTHLH, GRINA, TOMM34, IL15, EXT1, SUPV3L1, MS4A4A,
KLK10, KLK7, DOCK4, GAB2, ZBED2, IFI44, ASRGL1, CEBPB, GPR88, NTRK2, UGT2A3, TNFAIP3, CMAHP, KLF2, FRMD4B, CLDN8, CEACAM1, EIF2S3, UGT2B4, RAPGEF5, SH3BP4, S100P, ASAP2, SLC7A11, TAF10,
CAPN3, ICAM2, MSMO1, BMP2, RBM34, HCK, LY96, CHMP4A, KLK8, CLU, GREM1, NCF2, FABP1, MT1G, DKK1, RB1, H2AC8, VWF, MEF2C, DNAJB4, SELE, PSTPIP2, XAF1, KRT81, NUTF2,
ZNF22, H1-2, SERPINA1, PRAME, NBN, VEGFC, SLC26A3, SERPINB8, EREG, STAB1, PCK1, OASL, EFNB2, PLIN3, YTHDF1, ISG20, FOLR1, DKK3, IVNS1ABP, GAS6, APOLD1, FABP4, SLC2A10, SELENOW, APOBEC3A,
PDZK1, ARAP2, SDC4, SLC1A5, KLRK1, UBE2L6, CRYBG1, PAH, PMAIP1, H1-10, H2BC12, PLAAT3, ZYX, PSMB8, ANO1, RGL1, MT1HL1, DDX11, PPP1R15A, FGGY, IMPDH2, PRKD2, PI3, PSEN1, FGF1,
RGS14, GPR137B, DEFB1, GRWD1, CCDC88C, CDK18, CXCL5, RBBP5, PHF11, NEBL, CLTB, CEBPG, ABCB1, SMG7, NELL1, SLPI, LIMK2, TRIP6, PPP1R16B, EIF3G, IGFBP6, MT1X, IFI16

Decreased expression (249):
CHP1, RBPMS, A2M, ANKRD10, GNAS, ASPN, PCP4, PEG3, ARG2, MAN1C1, ZNF589, CASP10, EPCAM, TMT1A, RAD23B, NMU, DUOX2, SCD5, PCNA, APBA2, AMPH, DNMT3B, DES, SELENOP, ADARB1,
STON1, NRN1, PTGIS, CSRP3, CTSE, SMARCA1, KIF20A, GOLM1, HS2ST1, LMO3, EXPH5, NUDT11, ABCD3, KANK2, PHACTR2, SERPINF1, HIC2, GAL, WFDC1, COQ8A, TM4SF4, FABP7, NR4A2, TENT4A, PCSK1,
KCNJ16, APLP2, IKBKE, FCGBP, ANGPTL2, KRT18, MAOA, CHKB, PRDX2, PSCA, PIM1, H2AX, KCNS3, CADPS2, IRS2, NPTX1, UGP2, MTCL1, GALNT7, ADGRL3, STK10, RNF128, PRKCB, HNRNPA3, MFAP4,
TNC, SHROOM2, LOC283683, GCNT3, DPT, MOXD1, SDC2, MXRA5, PDCD6, CYP1A2, HOXB2, TLCD3A, TNS1, SPTSSA, SELENBP1, HSPB8, HAMP, PYGL, CXADR, SGCG, GRIK2, SPON1, HS3ST1, PRUNE2, SFRP4,
FGFR3, FBLN1, NBEA, CILP, HACD1, JAG1, TENT5A, UBA1, ABCC3, RARRES2, C3, CACNA1A, GALNT12, MUC4, PLCXD1, GAP43, GOLGA8A, ANXA10, PPL, QPCT, TMSB15A, DUT, ACTG2, ADAM22, FUT9,
PLIN2, ID1, CPE, HOPX, NELL2, APLNR, ZNF43, RNF144A, PTGER3, FZD5, BTBD3, ITIH5, CHST2, CEP15, CDK5R1, NPTX2, CTSK, CYP1A1, SLC24A3, NOL4, FEZ1, FRY, PGRMC2, ZDHHC11, ASXL2,
EDNRA, STAM, PDLIM3, FAM13A, THBS4, NLGN4X, TBC1D1, SH3GL2, DCLK1, GRB7, MLXIP, TSPAN9, PGGHG, SALL2, POU5F1B, BTG2, ABCC10, STK39, OSBPL10, DSTN, XYLT1, CRMP1, HIRA, PTCH1, MIR124-1HG,
RAMP1, FN1, SKP2, ELOVL5, KRT19, SLC38A10, ASS1, SMARCC2, ZC3HAV1, MGP, PHKA1, SPON2, COL15A1, SLC17A7, SORL1, CCNB1, NXN, SEPTIN6, HLA-DQA1, GSN, BEX3, LAMA4, NID2, CORO2A, NFE2L3,
XIC, EFNA5, MSH2, SYNM, ZSCAN18, DDX3X, MYH10, ADCY1, ANXA4, PSD3, MMP16, SMC1A, UST, SVEP1, KCNN2, FXYD6, DKFZP586I1420, NEAT1, SNTB2, NTM, DPP6, OSMR, SORD, MICAL2, SFRP1,
SRRM2, SC5D, PI4KA, CHGB, NANOG, SLCO4A1, MITF, PDE4D, FGFR1, PCSK5, KLHDC2, PPP1CB, RGS17, C2CD5, NEFM, DDIT3, OGDH, ISCA1, ZC3H12A, CSAD, PCGF3, OCRL, FAM117A, ATP1B2

Gene list: MPL
MPL proto-oncogene, thrombopoietin receptor. In 1990 an oncogene, v-mpl, was identified from the murine myeloproliferative leukemia virus that was capable of immortalizing bone marrow hematopoietic cells from different lineages. In 1992 the human homologue, named, c-mpl, was cloned. Sequence data revealed that c-mpl encoded a protein that was homologous with members of the hematopoietic receptor superfamily. Presence of anti-sense oligodeoxynucleotides of c-mpl inhibited megakaryocyte colony formation. The ligand for c-mpl, thrombopoietin, was cloned in 1994. Thrombopoietin was shown to be the major regulator of megakaryocytopoiesis and platelet formation. The protein encoded by the c-mpl gene, CD110, is a 635 amino acid transmembrane domain, with two extracellular cytokine receptor domains and two intracellular cytokine receptor box motifs . TPO-R deficient mice were severely thrombocytopenic, emphasizing the important role of CD110 and thrombopoietin in megakaryocyte and platelet formation. Upon binding of thrombopoietin CD110 is dimerized and the JAK family of non-receptor tyrosine kinases, as well as the STAT family, the MAPK family, the adaptor protein Shc and the receptors themselves become tyrosine phosphorylated. [provided by RefSeq, Jul 2008] (NCBI Entrez Gene Database, 4352)
Link: https://ncbi.nlm.nih.gov/gene/4352
